3hr clofibrate
Rattus norvegicus, Enrichr library TG GATES 2020

Set type: genes differentially expressed in rat or human cells and tissues after a compound
Resource: https://toxico.nibiohn.go.jp/english/

Genes (98):
Abtb3, Acot1, Acot2, Acot3, Acot4, Angptl4, Apol9a, Aqp7, Bambi, Ccnd1, Cd320, Chd9, Chmp4c, Chodl, Cited2, Clcn5, Cldn10, Colq, Cpt2, Crat, Ctdspl, Cyp2j4, Cyp3a18, Cyp4a1, Cyp4a3,
Dact2, Dipk2a, Ech1, Eci1, Ehhadh, Fasn, Fdx2, Fitm2, Frk, Gadd45a, Galnt1, Gcnt2, Gde1, Gpd2, Hsdl2, Il1r1, Jam2, Khnyn, Klhdc7a, Lactb2, LOC100912602, LOC102546784, Lrp3, Lrrn4, Lss,
Mal2, Mical2, Myo1b, Nceh1, Nectin2, Nim1k, Nutf2, Olr59, Paqr7, Pcsk9, Pde8a, Pdk4, Pdp2, Per2, Pex11a, Pggt1b, Pklr, Plekhb1, Plin2, Plxnb1, Pmepa1, Ppm1k, Ppp1r10, Ppp1r15b, Ppp1r3b,
Ppp2r2d, Ptprs, Rab30, Rab40b, Reep6, Retsat, Rsad2, Rxrg, S100a4, S100a9, Sardh, Sbk1, Serpina5, Slc1a2, Slc22a23, Slc22a5, Slc25a42, Slc2a5, Stk24, Syne1, Tars3, Tspyl4, Yeats4
